Gene list: A-Dr3 Group Innate Lymphoid GSE114546 1
Species: Mus musculus
Database: Enrichr library RNAseq Automatic GEO Signatures Mouse
Study: GSE114546
Set type: genes differentially expressed between conditions of a GEO RNA-seq study

Up-regulated or higher (250):
Slc25a24 Gm3940 H60b Coq10b Insig1 Appl2 Itga1 Irag2 Spsb1 Gimap3 Lrrc25 Kcnk5 Gvin3 Camk2g BC052040 Ppfia1 Maml2 Kif5c Impg1 Gm15267 Smg6 Nlrc3 Ptpn7 Dhcr7 Ripor2
Rassf2 Fut8 BC067074 Sphk2 Dtd1 Adamts15 Hlcs 9930111J21Rik1 Slc7a6os Trim14 Vps26c Selenbp1 Mrgpra9 Ccdc166 Trub2 Adgre5 St8sia4 Pbxip1 Man2a2 Klhl18 Runx1 Mafk Map2k6 Orc1 Cxcr3
Slc11a2 Zfp942 Cdpf1 P2rx7 AI854703 Mepce Slfn8 Zfp652 Rttn Rars2 Entpd5 Rcbtb2 Haus4 Vmac Plekha6 Nfatc1 Tgif2 Hmgcs1 H2ac10 Samd9l Pag1 Mns1 Zfp36 Cd226 Rftn1
Fry Atp1a3 Add3 Prxl2c Card6 Bcl2l1 Trgc1 Kifc2 Ccr9 Tk2 Tgif1 Creb1 Mmd Gvin-ps6 C1galt1 Pigv Pnpo Klf10 Ms4a6b Scml4 Oxr1 Camkk1 Hrh2 Zfp566 Nod1
Kcnab2 Chn2 Aqp9 Shpk Il2 Slc2a8 Atm Abcg3 Dusp2 Camk1d Tbx21 Ephx1 Klrb1c Gm6136 Coro2b Kif6 Phgdh Itgb2 Atp2a3 Pitpnc1 Sppl2b Nme3 Ccdc125 Abraxas1 Camk2b
Tdrd3 Muc17 Btbd19 Ldlrap1 Hdhd5 Gbp9 Crmp1 Ppcdc Slc26a11 Stab2 Bloc1s1 Adcy7 Tg Patj Simc1 Ptpn6 Rpl19-ps11 Paqr7 Psenen-ps Entrep3 St6galnac3 Lekr1 Upf3b Pik3r1 Trgv5
Hsd11b1 Evc Dgke Abhd15 Ccdc92 Sfxn2 Klrb1a Hdac11 Acat2 Ldlr Arhgap25 S1pr4 Osgin1 Bcl11b Rgs3 Arhgap26 Gm14391 Gpd1l Bcl2a1d Plcxd2 Cpne7 Hemk2 Sipa1 Manba Fcho2
Tnfsf10 Msh2 Aldoc Prkcq Jmy Atp10d Riox2 Sntb1 Faah Slf2 Hdac9 Cdca7l Prkacb Gne Zfp367 Tubb2a Opa3 Mapre2 Evi2a Hes1 Hcst Tmem273 Cwc25 Galnt7 Ucp3
Atp8b2 Gm3883 Mylip Plekhf1 Zfp683 Ddb2 Foxn2 Pds5b Slc9a9 Ly9 Mcrip2 Pdcd4 Slc6a20a Smpdl3a Fahd2a Tex9 Sh2d3c Nfkbid Hmg20a Gm3055 Ipcef1 Hip1 Mppe1 Nr4a1 Tmem191
Bysl Lpar5 Mrtfb Rmdn2 Traf3ip3 Emid1 Tex264 Irgm2 Prom2 Cobll1 Rflnb Parp16 Sgsh Sit1 Gm4204 Tmem254 Gm45062 Tbc1d2b Pim2 Eeig1 Acaa2 Pdk1 Stard4 Slc16a10 Arl15

Down-regulated or lower (250):
Slc38a12, Pxdc1, Ubd, Sbno2, Adam8, Mrpl38, Ggta1, Hk3, C3, Tmem151b, Pak1, Bst2, Cryaa, Stat1, Mapkapk3, Gramd4, Ly6i, Gls2, Hspb1, Fas, Ccr7, Pfkfb3, Cxcr5, Rnf145, Sfmbt1,
Prr29, Gm5541, Ndnf, Sphk1, Dgat2, Mtmr7, Ctsh, Il1rl2, Ddit4, Adss1, Plac8, Mreg, Hck, Ccn5, Pip4p1, Thbs1, Zeb2, Cd74, Fam20c, Tnc, Blk, Pdlim4, H2-Aa, Hif1a, Nupr1,
Pcdhgc3, Kctd11, Adm, H2bc4, Cacna1g, Iigp1, Arhgap20, Tamalin, Slc30a9, Bend4, Tmem132c, Il22b, Nrp1, Tnip3, Marcksl1, Ccl9, Gm8494, Vav2, Limd2, Pard3, Etv4, Ripk2, Tnfsf4, Cd40, Spry4,
Cyb5a, Agpat4, H2-DMb2, Tank, Tgm2, Cebpd, Ceacam15, Zbtb42, Xlr4a, Pakap, Dscam, Ints12, Syngr2, H2-Ab1, Niban2, Klc1, Slc2a6, Acod1, Fam167a, Urgcp, Cd81, Scin, Cx3cl1, S1pr1, Phax,
Stab1, Syk, Tmem150c, H2-Oa, Dennd5a, Ip6k3, Piwil4, Strn4, Palld, Ankrd33b, Arhgef26, Ptafr, Meox1, Ccl17, Myo1g, Il4i1, Basp1, Ddx10, Il18bp, Sppl2a, Lilrb4a, Tnfrsf9, Rcl1, Slc15a3, Carmil1,
Rwdd1, Cd82, Avpi1, Gdpd2, Stt3b, Tnip1, Rarg, Vps52, Atp10a, Ndrg1, Csf2rb, Cd24a, H2-Eb1, Chst15, Psma6, Tbc1d17, Gramd2b, Pgs1, St7, Zfp1002, Hs6st1, Klhl8, Fth1, Adamts14, Cd79b,
Dennd3, Nek6, Il6, App, Havcr2, Mvp, Ramp1, Ccr6, Pld4, Pde6d, Lingo2, Adam9, Fndc4, Jak2, Slc25a51, Klrg1, Clec4e, Ciita, Nkx1-2, Ms4a4c, Cd86, Mdk, Stx11, Usp2, Npnt,
Ly6a, Sspo, Ccdc88a, Ppm1d, Tmpo, Trex1, Ccnd1, Snx9, Amotl1, Gzma, Bnip5, Adap1, Rnase1, Lgmn, Gm14719, Pex16, Cxcl9, Csf2rb2, Zc3h12d, Rab32, Apex1, M1ap, GM10718, H2-DMb1, Batf2,
Cybb, Dusp15, Ier3, Gucd1, Rgs12, Slc39a4, Ramp3, Stat5a, Traf3, Mmp23, Nos2, Cars1, Fdx1, Il1rn, Ktn1, Zfp781b, Med7, Pik3r6, Zc3h12c, Eng, Cxcl11, S1pr3, Il1a, Abtb2, Ppp1r1b,
Madcam1, Susd2, Clptm1l, Calhm5, Sparc, Ppp1r16a, Itih1, Edf1, Cldn5, Cfap46, Trim7, Gm5587, Slc39a14, Slc34a3, Il1b, Swap70, Rhoc, Gzmc, Thbs2, Ly86, Zfand5, Lyz2, Ctss, Usp11, Cntn1
